# LJP006 MCF10A 3H-celastrol-3.33

Organism: Homo sapiens
Source: Enrichr library LINCS L1000 Chem Pert
Set type: genes differentially expressed after treatment with a drug or compound
Resource: https://clue.io/

Up-regulated or higher (117):
HSPB8, DUSP2, PEG10, EXOSC4, KCNJ2, BEX1, ADM, IGKV1-5, CHORDC1, GALNT1, TFF1, DDIT3, HSPA6, FN1, PTGS2, JMJD6, HSPB1, WNT5A, TRBC1, PHACTR2, CD55, BAMBI, HSPH1, CD69, DLK1,
PIR, TTN, GATA3, DUSP1, P4HA2, PPP1R15A, CAPN6, XBP1, MSX1, AHSA1, CADM1, DNAJB4, HSPA4L, DNAJB1, PDGFRA, ALDH1A1, ID2, WIF1, TRAF5, HMOX1, ME1, RNF114, SYT1, CHIC2, SERPINH1,
STC1, TENT5C, FXR1, CREM, DHRS2, ID3, SPRR3, RBPMS, TPD52L1, CXCL8, MAP7, ACTA1, KRT4, NUDT9, ITM2A, GCLM, SQSTM1, NEAT1, STC2, ID1, GABPB1, KLF4, AUTS2, SLC2A3, ASNS,
MMP11, SLC12A2, PDE4D, SPP1, IGFBP2, PELI1, PHGDH, RGS4, GULP1, SAT1, ATF3, BAG3, TGFBI, TXNRD1, IER5, KRT8, IGL, PPP1R3C, SEL1L3, LEF1, CHAC1, RHOBTB3, ZC3HAV1, PROM1, DIO2,
TSPAN13, CD163, CSRP2, CLU, ATP9A, S100P, FOS, AGR2, OSER1, TMEM97, PMAIP1, CD24, ABHD4, SPATS2L, PAPSS2, SLC7A11, MLLT11

Down-regulated or lower (40):
- RPS6KA1 (ribosomal protein S6 kinase A1)
- ST6GAL1 (ST6 beta-galactoside alpha-2,6-sialyltransferase 1)
- IL1RAP (interleukin 1 receptor accessory protein)
- PCNA (proliferating cell nuclear antigen)
- CPE (carboxypeptidase E)
- CFB (complement factor B)
- EGR1 (early growth response 1)
- GPX3 (glutathione peroxidase 3)
- PCK1 (phosphoenolpyruvate carboxykinase 1)
- KRT17 (keratin 17)
- CAV1 (caveolin 1)
- LAMC2 (laminin subunit gamma 2)
- RRS1 (regulator of ribosome synthesis 1)
- KRT14 (keratin 14)
- ATF5 (activating transcription factor 5)
- NFKBIA (NFKB inhibitor alpha)
- AHNAK2 (AHNAK nucleoprotein 2)
- PLAT (plasminogen activator, tissue type)
- ANPEP (alanyl aminopeptidase, membrane)
- PDZK1IP1 (PDZK1 interacting protein 1)
- SIRPA (signal regulatory protein alpha)
- PTGS1 (prostaglandin-endoperoxide synthase 1)
- POSTN (periostin)
- TRAPPC3 (trafficking protein particle complex subunit 3)
- TNS1 (tensin 1)
- DUSP6 (dual specificity phosphatase 6)
- CLIC5 (CLIC family member 5)
- CCNF (cyclin F)
- CCN3 (cellular communication network factor 3)
- ITGA3 (integrin subunit alpha 3)
- FUCA1 (alpha-L-fucosidase 1)
- GLS (glutaminase)
- SPON1 (spondin 1)
- DNAJA3 (DnaJ heat shock protein family (Hsp40) member A3)
- EGR2 (early growth response 2)
- CTSH (cathepsin H)
- PRSS21 (serine protease 21)
- ADO (2-aminoethanethiol dioxygenase)
- ENPP2 (ectonucleotide pyrophosphatase/phosphodiesterase 2)
- ADRB2 (adrenoceptor beta 2)
